CRCGN011_HEPG2_24H:J15
Homo sapiens, Harmonizome dataset Carcinogenome Chemical Perturbation Carcinogenicity Signatures

DMSO perturbation at 24 h in HEPG2 (Carcinogenome)

Set type: small molecule perturbation
Association: gene-small molecule perturbation associations by differential expression of gene following small molecule perturbation
Measurement: gene expression by L1000 assay

Increased expression (34):
- NUDT9 (nudix hydrolase 9)
- NOTCH1 (notch receptor 1)
- MYLK (myosin light chain kinase)
- ADRB2 (adrenoceptor beta 2)
- CHN1 (chimerin 1)
- SSBP2 (single stranded DNA binding protein 2)
- SNAP25 (synaptosome associated protein 25)
- EVL (Enah/Vasp-like)
- MAP7 (microtubule associated protein 7)
- NFATC4 (nuclear factor of activated T cells 4)
- ABHD6 (abhydrolase domain containing 6, acylglycerol lipase)
- PPP1R13B (protein phosphatase 1 regulatory subunit 13B)
- EPN2 (epsin 2)
- IKBKE (inhibitor of nuclear factor kappa B kinase subunit epsilon)
- ADGRE5 (adhesion G protein-coupled receptor E5)
- DCUN1D4 (defective in cullin neddylation 1 domain containing 4)
- GPATCH8 (G-patch domain containing 8)
- TEX10 (testis expressed 10)
- GPC1 (glypican 1)
- CNPY3 (canopy FGF signaling regulator 3)
- CCNF (cyclin F)
- GPER1 (G protein-coupled estrogen receptor 1)
- SDAD1 (SDA1 domain containing 1)
- SLC17A7 (solute carrier family 17 member 7)
- TREM1 (triggering receptor expressed on myeloid cells 1)
- HOOK2 (hook microtubule tethering protein 2)
- SSBP1 (single stranded DNA binding protein 1)
- NUP93 (nucleoporin 93)
- PTGDS (prostaglandin D2 synthase)
- EPHA3 (EPH receptor A3)
- RPL8 (ribosomal protein L8)
- COLGALT2 (collagen beta(1-O)galactosyltransferase 2)
- FAH (fumarylacetoacetate hydrolase)
- PPFIA4 (PPFI scaffold protein A4)

Decreased expression (28):
CCNB2 NT5DC2 TUBB6 PCNA GOLT1B CNDP2 HMG20B ADI1 DERA FGFR4 TARBP1 SNX11 AZGP1 TBC1D31 VDAC1 ATP6V1D MAPK13 ITGB1BP1 ARAP2 NMRK2 APIP FCRLB RTL8C PGM1 LRPAP1
GFPT2 KCNJ1 PLEKHJ1
